Gene set: leukemia inhibitory factor (LIF) cytokine GDS4388 mcf7:116
Species: Homo sapiens
Database: Enrichr library MCF7 Perturbations from GEO
Study: GDS4388
Set type: genes differentially expressed in MCF7 cells after a perturbation
Resource: http://www.ncbi.nlm.nih.gov/geo/

Up-regulated or higher (298):
A4GALT, ADM, ADRB1, AMOTL2, AMT, ANKRD1, ANKRD20A11P, ANKRD36B, ANXA2R, AQP5, AREG, ARHGEF25, ARHGEF38, BARHL1, BATF, BCHE, BCL3, BCL6, BHLHE23, BHLHE40, BRI3, BTG2, BTK, C1R, C2CD4A,
C6orf147, CACNA1G-AS1, CBLN2, CCDC146, CCDC178, CCDC38, CCM2L, CCN1, CCN2, CCNL1, CCR5, CD14, CDK3, CEBPB, CEBPD, CFAP206, CHRM4, CHST13, CISH, CITED4, CLDN4, CRHBP, CSRNP1, DCD, DDX39B,
DENND2B, DEPP1, DOC2A, DUSP4, DUSP5, DUSP6, EDN1, EFNA1, EGR1, EGR2, EGR3, EGR4, ELF3, EOLA1-DT, EPN2-IT1, EPPK1, ETS2, FAM228A, FAM236A, FAR2P2, FGG, FIGLA, FLJ41757, FOS, FOSB,
FOXC1, FOXN3-AS2, GADD45B, GADD45G, GAL3ST1, GARIN1A, GOLGA6A, GPR37L1, GPR65, GPRASP1, GPRC5A, GTF3C2-AS1, GZMM, H19, H2BC15, H4C11, HAPLN3, HCAR3, HES1, HOXA3, HSD3B7, HSF4, HTN3, ID1, ID2B,
IER2, IER3, IER5L, IGL, IGLV1-44, IL17F, IL20, IRF1, IRF2BPL, IRF7, IRF9, IRS2, ITPRIP, IZUMO1, JUNB, KCND1, KCNQ3, KCTD6, KLF10, KLF4, KLF6, KRTAP17-1, LAMA5, LINC00479, LINC00703,
LINC00857, LINC00951, LINC01619, LOC100127972, LOC100131015, LOC100131564, LOC100132356, LOC100133461, LOC100147773, LOC100270804, LOC100286895, LOC100288781, LOC100288954, LOC100288968, LOC100289230, LOC100505570, LOC100505808, LOC100506207, LOC100506354, LOC100506430, LOC100506589, LOC100506762, LOC100506847, LOC100506979, LOC100507009,
LOC100507063, LOC100507153, LOC100507375, LOC100507513, LOC100509649, LOC100996342, LOC100996349, LOC101927623, LOC101929454, LOC202025, LOC285638, LOC399884, LOC400748, LOC642776, LOC648556, LOC652346, LOC729570, LRG1, LRRC10B, LSMEM2, LTC4S, LYG1, MAFF, MAP3K14-AS1, MCL1,
MGC20647, MIR21, MIR22HG, MMP17, MOGAT2, MYADM, MYBPC3, MYC, MYO1A, NAMPT, NCF1, NCOA7, NEAT1, NEURL2, NEUROG3, NFIL3, NFKBIZ, NKX6-2, NLRP2, NOX3, NTS, OK/SW-CL.36, PCDH8, PHETA2, PHLDA1,
PIM3, PIP5KL1, PISD, PLD5, PLEKHF2, PLIN1, PLK2, PLXNB3, PM20D1, PMAIP1, PRAMEF12, PRDM12, PRORSD1P, PRR15, PRRG2, PRSS22, PRSS33, PRSS53, PSMD6, PTPN20, PTPN6, PXT1, PYGM, RAB20, RAPGEF3,
RASA4, RASGRP1, RASL10A, RASL11A, RELB, REM2, RGS16, RLN1, RND1, RND3, RPGRIP1, RSPO4, S100A2, S100A9, SCARNA2, SDSL, SEPTIN3, SERPINA3, SERPIND1, SERTAD1, SGK1, SIK1, SLC22A24, SLC25A25, SLC26A10P,
SLC6A7, SNAI2, SNORA78, SNORD116@, SOCS2, SOCS3, SOWAHC, SPACDR, SPARCL1, SPATA31C2, SPIDR, SPMAP2, SPRY2, SSBP1, SSR4P1, SSTR3, ST7-AS1, STPG4, SVOPL, TEX14, TEX28, TFAP2E, THUMPD3-AS1, TLR5, TMEM132D,
TMEM190, TMEM88, TNFRSF13C, TNFSF12, TNFSF9, TREML3P, TRIM78P, TSPO2, TTTY5, UBALD1, UBD, UGCG, UTS2B, VMP1, XPNPEP2, YBX2, YRDC, ZBTB24, ZFP36, ZNF470, ZNF541, ZNF695, ZSCAN1

Down-regulated or lower (302):
CLUL1, ZNF717, SLC19A2, C1orf74, GIMAP4, RBM11, MAP3K21, LOC653602, BBS10, TAF1A, ZNF658, LOC100286999, ZFPM2, ARL6, PGAP4, LOC101926892, CCDC77, MOB1B, MAB21L1, SHISA4, EBI3, HEXIM2, LOC100509911, NABP1, CHRM1,
ZKSCAN4, CFAP184, PTPRG-AS1, CPOX, LOC101927735, SPSB2, CLSTN2, C1ORF134, NBPF8, LOC100506162, NAP1L2, ZNF684, LOC100287590, ZBTB41, ZNF436, SLC43A2, ZNF37BP, ZNF420, FEM1C, DACH1, ZNF557, FDPSP2, KBTBD7, EHHADH, BBOX1-AS1,
HS3ST3A1, GBP3, PLCXD2, FLJ21369, PLAG1, CDO1, OSR2, LOC100287951, C9orf152, KBTBD6, ZNF14, ZNF850, ZNF260, ZNF570, CCDC142, PRR12, MTM1, PDP2, MMP10, SMAD7, TBC1D24, ACTL8, LINC00853, RNF32-DT, STXBP5,
LOC101927746, ZNF304, SDHAF3, ZNF322P1, EMX2, SLCO5A1, WDR76, GMCL2, LRRC8B, ZFP62, SNX16, KRT9, SNHG3, TAFA2, PABPC4L, LOC100289294, DGCR11, LOC257396, HS3ST3B1, SIX4, CLK1, BCLAF3, ZNF223, TMEM35A, CACNG1,
AS3MT, ZNF680, ZNF137P, LOC100506154, SLC35G2, ALOX15, HEATR5A, FGD4, EED, MTCP1, DDIT4, HHEX, CNMD, C5orf34, ZNF805, GPR137C, RDH8, CDKL2, HCFC2, ZNF566, VPS41, ZNF285, LOC730101, ZNF767P, IGDCC4,
ZNF112, MATCAP2, ISM2, ZNF600, ZNF189, SLC37A2, KRT13, TSNAX-DISC1, PRRT3, ZEB1-AS1, POU6F2-AS2, ARSL, ZNF785, ZNF691, SPATA31G1, ID3, ATP6V0E2-AS1, MSL2, ARL13B, EOMES, ZNF114, LOC648691, CCDC127, IFNB1, ADAMTSL2,
BOLA3-DT, LOC100134317, LOC101927604, LOC100507486, LOC101927067, LPAR1, LOC100289026, ENPP5, CNOT12, TTTY6, ZNF607, C2orf15, ZNF782, KCNA3, LOC102659288, SASH3, PANK1, ACTR3C, NCKAP5, FZD2, ZNF57, WDR5B, ZNF30, MANSC1, CMTM8,
C1orf210, ZNF485, LOC100506395, CR1L, LOC389765, RAD51L3-RFFL, LANCL3, BCL11A, SNORA21, ZNF786, LOC100286925, ZNF574, FLJ44896, ANKRD27, ZC3H10, IFT54, KCNJ5-AS1, EPN3, ZFY, ABCA12, XK, ZNF182, NAP1L3, CCDC121, C21ORF116,
OR12D3, ZNF268, ZNF823, FLRT3, KCTD12, ANXA10, LINC01227, PGBD5, AACSP1, SDHAP2, ZNF653, LOC147791, ZNF284, ZNF213-AS1, LOC158402, SERPINA10, FANCB, RPGR, KCTD21, LOC729088, ZNF572, ZBTB21, ZNF239, CCDC89, FLJ45482,
ZNF623, YBEY, LOC100130992, MC4R, MEX3B, STEAP2, NKIRAS1, KHDC4, GPR137B, EN2, GOLGA2P2Y, KBTBD8, TBCCD1, HCG11, FBXO30, CGREF1, ZNF615, NEMP2, CD1E, SLC10A4, ACE2, LOC200609, LIPE, HNRNPU, LINC02899,
LTK, FBXL2, SLAIN1, LOC100134822, TMEM61, ZNF280C, TCHH, CKMT2, ZNF79, FGF14-IT1, LOC100506828, ZNF780A, LOC100133039, ACTA1, KCNJ8, NUTM2A-AS1, ENDOU, LOC100507237, DEPDC7, LOC153684, ZFP69, HOTAIR, ZNF267, BCO1, RPS4X,
LOC283357, AGPAT5, ZNF624, SPIN2B, LOC100128737, INSIG1, RSRP1, LOC100130360, USP27X-DT, PLGLA, RND2, ZFP69B, KIAA1210, HLA-DMB, ZNF250, ZNF418, ZNF280B, CPEB1, DYRK2, ZSWIM3, CYP2J2, RAB39B, THAP6, ZFP30, ABCA11P,
CENPBD1P, FGFBP2
